Gene set: AAR2
Species: Homo sapiens
Database: Harmonizome dataset CM4AI KOLF21J CRISPRi Gene Perturbation Atlas
Description: AAR2 splicing factor homolog (S. cerevisiae). This gene encodes the homolog of the yeast A1-alpha2 repressin protein that is involved in mRNA splicing. Alternately spliced transcript variants have been found for this gene. [provided by RefSeq, Dec 2012] (NCBI Entrez Gene Database, 25980)
Set type: gene perturbation
Association: gene-gene perturbation associations by differential expression of gene A following perturbation of gene B
Measurement: gene expression by RNA-seq

Increased expression (229):
P2RY2, NANOS2, CX3CL1, TXNDC8, PON1, OR10A6, GJB3, KCNJ4, PAX5, APOA2, LRRTM1, SLC26A1, PDILT, SLCO1B3, SRL, TMEM212, TMPRSS11A, AGTR1, PDE6C, SLC6A1, MAP3K7CL, FETUB, RPE65, CHRNB3, MYL3,
FAM181B, PRR29, SLC10A6, TLDC2, OGFOD2, CD22, R3HDML, OVCH1, CPLX3, ADGB, BSX, GMFG, EDDM3B, TMEM71, ZNF221, ADAT3, BMP3, LGALS2, MRGPRX3, SLC22A10, LRTM3, KIRREL1, RIPOR1, HAO2, C3AR1,
PNLIPRP1, VN1R2, SIM1, SPEM1, POM121L2, TENT5C, CCDC198, SPMAP1, DRC5, SPEGNB, LOC124906010, SPAAR, H4C14, SERTM2, DNAAF6, TAFA3, CEACAM8, RSPH4A, ZNF575, TMEM235, CBLN3, AGT, SAXO3, NXPE2, ARL5C,
PTPRH, PCDHA7, RUNX3, MYOC, ABCA8, GATA2, PRDM7, MOV10L1, GDF6, FRK, PLEK2, CELA2A, PIWIL3, OR2A1, NRGN, COL17A1, EXTL2, RETN, MRLN, ABCG8, CCL24, TFAP2A, PCDHGB4, KATNBL1, PLA2G4D,
SDS, HSPB9, BOLL, TSPAN32, DNAJC22, ACKR3, ARHGAP20, UBXN10, GP5, TCEANC, P2RY13, EVPLL, SHISA8, DRD3, ENTPD8, PAGE4, CHIT1, CPA2, SLCO2B1, C11orf16, CAMK2A, EMX2, CTAGE4, CLRN1, CRYBB2,
AQP7, TPPP3, SLITRK1, ACTR3C, NEUROD2, CASQ1, SYTL4, PTPN7, C10orf90, AGBL4, ASCL3, SLC34A2, CCNA1, PEBP4, TGM3, GREM1, PGM5, TMEM215, PDK4, CHRDL2, ASCL2, ART4, KCNH3, LRRC25, MYH7B,
PXT1, ERVV-2, RERGL, KCNA2, KCNJ15, POTEI, SLC25A48, FAM110D, MICALL2, TAPBPL, NAGS, RAMACL, NUTM2E, SPACA9, INHBE, GABRB2, RABIF, TM7SF2, TIMM17B, ATG101, DNAH2, ASPHD2, TICRR, DEDD, DRC11,
ADAMTS5, FGD4, FAU, IRF7, RP1L1, ACSL6, PYCARD, CPT1C, ALG1L2, NPTX1, SYS1, CWC27, ITM2C, TRAPPC3, NR4A3, DYNAP, MYZAP, PSMB10, CA11, SAP18, PELI1, CROT, TRAPPC2, KIN, RAB9A,
ACD, HECW1, VDAC3, RAB8A, MAPK8IP2, ZDHHC11B, TNC, FAM24B, HCST, CSRNP1, OAF, WASHC4, TET1, ACYP1, TRIM45, PIAS4, TADA3, NUDT17, MACROH2A1, THAP5, SDC1, RTL8B, SLC22A23, CCDC194, LOXHD1,
DPY30, HM13, PDE10A, PPRC1

Decreased expression (123):
ITIH2, MPZL2, DCAF12L1, POLR2J2, HAS1, NPPA, PWWP2A, POLD1, GPR20, SLC2A9, ARHGEF38, SEMA3G, SCN7A, C1orf53, ZNF570, MYL5, ULBP3, PSD4, NR1I2, IL32, TNS2, ESR1, KCNH4, TICAM1, TTN,
NRP1, IGSF6, H2BC12, MNT, BTN3A3, SLC25A45, SPACDR, AKR7A3, ALKAL1, PON3, DEFB131B, ZC3H11A, CFAP119, LRRC55, SLC52A1, FAM186B, FAM153A, PDZD7, BGN, CXorf58, PDZRN4, ADRB2, RXRA, ADRA1D, FMO5,
RNF207, CASP7, JAKMIP1, SIRT1, SERINC1, LPCAT4, ZNF653, DCAF16, C8orf76, NEK5, HTRA3, CAPRIN1, FDPS, ACAP3, ZNF207, GSPT2, FAT2, ZNF524, ZFPM1, GAB3, PRKD1, RERG, NUTM1, SLC25A37, TMEM126A,
ZNF419, FNBP1, CBFB, CREB3L4, DNAJC27, ZNF607, KATNA1, CYP3A5, ING1, HAP1, TMEM138, CDRT4, COQ2, SEC24B, TERT, TCEAL4, H2BC18, APP-DT, CDT1, ADCK5, EGFL8, SEPHS2, NCOA2, CENPI, LUC7L3,
CABP1, NBPF26, ARRB1, LRMDA, NUMB, ZNF2, SDC3, ZFAND2A, USP24, WLS, EYA3, CSNK1G1, ROR2, PDCL3, NFIA, PIGO, CELA2B, HK1, AAR2, FBN3, RBP1, PRXL2B, LRRC17
